Gene set: XMD-16144
Species: Homo sapiens
Database: Enrichr library LINCS L1000 Chem Pert Consensus Sigs
Set type: genes differentially expressed after treatment with a drug or compound
Resource: https://maayanlab.cloud/sigcom-lincs/#/Download

Up-regulated or higher (237):
AACS, ABCD3, ACLY, ACSL3, ADA2, AK1, AKIRIN1, AKR7A3, ALDH7A1, ALDOB, ALDOC, AOC1, ARFIP1, ARG2, ARL3, ATP1B3, ATP2B1, ATP5IF1, ATP6V0B, ATP6V0E1, ATP6V1G1, AURKAIP1, BEX3, BNIP3, BNIP3L,
BRD2, BTBD3, CA2, CADM1, CALCRL, CASP10, CCNG2, CDC50A, CDH17, CDKN1A, CDKN1C, CEMIP2, CHI3L1, CHSY1, CIRBP, CKB, CLCA1, CLGN, COL2A1, COL9A3, CORO1C, CPE, CSGALNACT1, CSRNP2, CTR9,
CXADR, DAG1, DCTN3, DEFA5, DHCR7, DNAJC6, DNM1L, DUOX2, DUSP14, DUSP5, DUSP6, EGR3, EIF4A3, EIF4G3, EIF5B, ENPP1, EPHA2, EPHB2, ETNK1, FABP4, FBXW7, FDFT1, FOCAD, FUCA1, G6PD,
GCH1, GEM, GM2A, GNAI2, GRB2, GSN, GSTM3, GTF2B, HDAC1, HOMER1, HSD17B12, HSDL2, HSPA4L, ID1, IDH2, IDH3A, IDI1, IER3, IFI6, IL13RA2, IMPA1, IMPA2, IP6K2, ISG15, ITGA6,
ITM2C, JAK1, JPT1, KCTD5, KDM3A, KDM5B, KIF20A, KIF2C, KPNA2, LAGE3, LAPTM4B, LGALS4, LGMN, LRP4, LRPAP1, MAB21L2, MARCKSL1, MAST2, MINPP1, MLF1, MMP3, MT1X, MUC2, MYBL1, MYCBP,
MYCBP2, NCAM1, NEU1, NMU, NOSIP, NPTX2, NR4A2, NTS, ODC1, OSBPL10, OSTM1, PAPSS1, PCDH9, PCYOX1, PDCD6IP, PDK1, PDPK1, PEG10, PELI1, PHLDA2, PIK3R3, PLA2G2A, PLAAT1, PLPP3, PNP,
POLR2L, POP5, POR, PPM1D, PPP1CC, PPP1R2, PRAF2, PRDX1, PRKACB, PRKAR2B, PRPF4, PTP4A1, RAB4A, RBP1, RCN2, RCOR1, REEP1, REG1A, REG1B, REG3A, RER1, RIDA, ROBO1, RPS6KA1, SCAND1,
SCPEP1, SCRG1, SDC2, SELENOP, SERPINE2, SERPINI1, SESN1, SGCB, SGPP1, SIK1, SLC12A2, SLC25A4, SMPD1, SORT1, SOX9, SPINK4, SPRY4, SPTSSA, STAT1, STOM, STUB1, STX12, STXBP1, SUCO, SURF1,
SYNM, TDRD7, TENT5A, TEX2, TIAM1, TIGAR, TIPARP, TKTL1, TM7SF2, TMEM187, TMEM59, TMEM70, TMSB15A, TMT1A, TNC, TOB1, TRIM36, TRPS1, TSNAX, TSPAN13, TST, TUBA4A, TUBB2A, TUBB2B, TUBB3,
TUBB4B, TWSG1, UBE2S, UCHL1, UNC13B, VCL, VNN1, WASHC4, WDR26, WDR47, WIPI1, ZMAT3

Down-regulated or lower (244):
ACSL5 ADH1C ADIRF ADRB2 AEBP1 AHNAK2 AKT3 ALDH3A1 ALDH5A1 ALOX5AP ANK2 ANP32A ANXA1 ANXA10 ANXA11 APEX1 APOBEC3G APOL1 APOL3 APOL6 AQP9 ARHGDIB ATF1 ATF4 ATIC
ATP5MC2 AUTS2 B4GALT5 BAHCC1 BANF1 BGN BHLHE41 BTN3A1 C1R C1RL C1S C3 CAPN1 CASP4 CCL19 CCN3 CCNB1IP1 CDK14 CDK4 CEACAM6 CELF2 CFB CLDN8 COBLL1 COL6A2
COMT CRISP3 CST7 CSTA CXCL5 CYB561 CYP4B1 DEPP1 DIDO1 ECM1 EEF1AKMT3 EIF2S3 EIF4B ESR1 EXOSC8 EYA2 FBL FHL2 FKBP11 FMOD GALNT12 GALNT14 GATAD1 GBP2 GINS1
GLUL GNLY GPR171 GSAP GUCY1A1 GZMA GZMB GZMH HDDC2 HDGF HLA-DPA1 HLA-DRB1 HNRNPA1 HNRNPH3 HOPX HOXB7 HPGD HS3ST1 IFI16 IFNG IGF2BP3 IKZF1 IL1RN IL2RB INHBA
IPO5 IRS1 JADE2 JMJD6 KRT13 KRT18 KRT19 KRT5 KRT6A KRT7 LAD1 LAT2 LETMD1 LGALS3 LGALS3BP LPAR1 LTF LY6E MAPK13 MAZ MCM2 MCM5 ME3 MET MICAL2
MLPH MME MMP9 MPO MRPS35 MTA1 MTHFD1 MUC16 MXRA5 MYC N4BP2L2 NAT10 NDRG2 NKG7 NME4 NMI NOP53 NOTCH3 NPEPL1 NRN1 NUP62 NUPR1 PARP2 PCGF1 PCOLCE
PDE4A PERP PFAS PIGB PIK3R1 PIP PLAAT4 PLBD1 POLE2 POLR2I PPDPF PPL PRRG4 PSCA PSMB8 PSMB9 PTGIS PYCR1 RAB25 RABGAP1L RAD51AP1 RARRES2 RASGRP1 RCN1 REPIN1
RFC2 RFTN1 RPIA RPL10 RSL1D1 S100A11 S100A12 S100A2 S100A8 S100A9 S100P SCEL SECTM1 SEMA5A SERPINA1 SERPINB2 SERPINF1 SERPING1 SF3A2 SFRP4 SFTPB SIAH2 SLC11A2 SLC19A1 SLC1A4
SLC25A37 SLC2A10 SLC75A1 SLC7A1 SORBS2 SORBS3 SORL1 SPON2 SPR SSH3 STAT6 STS SUV39H1 TACSTD2 TAPBP TARP TCERG1 TFPI2 TGFB1I1 THBS2 TIMM13 TLE2 TLE5 TNFAIP6 TNFRSF11B
TNFSF13 TNS3 TP53 TP63 TPM4 TRIP6 TSPAN8 TYROBP UFC1 UPK1B UPK3B VDAC1 WEE1 WFDC2 XBP1 ZBED1 ZBED2 ZNF586 ZNF83
